Organism: Homo sapiens
Source: CM4AI KOLF21J CRISPRi Gene Perturbation Atlas, Harmonizome

Up-regulated genes (198):
RAD51AP2, FXR1, BAG1, SPRR2F, CHRND, SELP, STKLD1, TAS1R1, PCDHA8, DRD5, MUC22, ITGAM, TFPI, LRRC15, PCDHB10, SORBS2, EGR2, PDYN, GLUD2, CFAP74, ESPNL, IFITM10, CXCL16, ZNF98, HNF4A,
SLC5A2, WFDC1, ATOX1, PRSS33, PRDM9, IL1R2, NXF3, OR51A7, KRT15, SPATA22, SQOR, OR2AG1, MYL4, TGM2, ASCL1, APOA2, KCTD4, GOLGA8M, SAE1, FUT5, C7orf57, PON1, NLRP10, PCDHA6, DPRX,
DRC5, AMIGO1, PADI4, IRAG2, APOBEC3G, HHATL, NPIPA9, RPL24, TRPC7, ULBP3, CCDC38, NT5DC4, NEO1, NPAS4, KCNA2, RP1L1, BCL2L15, CCNP, GTSF1, COL19A1, FLYWCH1, SCO2, TENT5C, CCR9, IL40,
GABRG2, TMEM128, ITPKC, MEIS1, FGR, TMEM235, SLC22A10, ANGPTL7, LRRC3C, EMX1, TMC2, PCDHGA1, C20orf144, TMEM151A, SLC16A2, CCR4, LDLRAD4, MYMK, SLC31A2, RGCC, ASGR2, UCN, MED27, KCNMB2, ASCL3,
ADTRP, DGKA, DYNAP, ALDH3B1, TTF1, SMIM17, LUC7L2, RBMS1, JCHAIN, ELFN2, TRIM35, C6orf118, SLC12A3, CDKN2B, FBXO40, PCDHGA2, LOC107986837, PUS1, FAM167A, NR4A3, ZBTB42, DBH, LY96, H3C14, DCAF12L2,
PRG2, KIAA2012, HBA2, GBA3, RBM20, KIAA0930, MIS12, FOXE3, KIF19, MTNR1B, OR5A1, CTSE, NMUR2, SLX1A, TGM3, MDFIC2, ZNF534, HK1, CLCF1, KLHL6, NELFA, IFNE, ACOT1, IFIT2, RMC1,
NPFF, MRC1, POMC, P2RX6, PLEKHG6, KDR, TYR, TMCO4, LRG1, MT3, ANKRD33, ELP2, IFNK, SSTR5, RGMA, TM4SF20, ERLN, GREM2, ACSM1, LIAT1, GPR12, ZNF648, LCN15, ITGAL, ATP6V1G1,
PRSS56, CFP, GPR149, BCDIN3D, SEC14L3, DSG1, FAM228A, COL6A5, GH1, EPX, JPT1, DLX3, BTNL2, KCNE1, BDKRB1, TSPAN32, GPBAR1, HTR6, PRTN3, GABRB2, CTSD, DLG3, CKM

Silenced gene: SLC25A29
